Organism: Homo sapiens
Source: Enrichr library LINCS L1000 Chem Pert
Set type: genes differentially expressed after treatment with a drug or compound
Resource: https://clue.io/

Up-regulated or higher (109):
LXN SOX4 ITGAV HMOX1 RNMT CALCOCO1 FOXO4 PLEKHA5 COL4A5 ETHE1 VEZF1 YPEL5 RHOBTB3 ABCG1 BASP1 IGF1R TMEM259 POLR1D N4BP2L1 BLTP1 C1QA ANKRA2 ERBB3 DAB2 CDK19
CTDSP2 CD55 SLC25A24 CYTH1 TMSB15A TGFBI INSR RELB SOS2 TSG101 DEPP1 TBX3 APPBP2 DHX40 INPP4B BCAS3 H3-3B NEAT1 TUT7 TNFSF10 DNAJB2 PGGHG DUSP10 SLC7A11 FCGBP
OGT F3 SEMA4C CD163 SEC24A FAM114A1 ARHGDIB NEU1 NBR1 RNASE4 PBXIP1 LGALS8 STAT6 BCAM MAFF TPP1 ATP9A RAC2 CAMLG SNHG32 H2AC25 TNS3 RTN2 GADD45B KLHDC2
AZGP1 TRAPPC6A KDM5D CCDC28A HCLS1 GRN HSPA1A DCHS1 SRGN SMAD3 IRS2 MVP AIF1 TMEM59 SGK1 LAMP2 HBP1 SPSB3 HNMT PHACTR2 ABCA1 VNN1 SELENOP BCL3 OXA1L
HECA MED13 PILRB DDX3Y RPS4Y1 RAPGEF2 LAPTM5 IGBP1 CPS1

Down-regulated or lower (107):
ACAT2, ADGRG2, ADH1B, ADI1, AEBP1, AK4, AKAP12, AKR1C3, AMMECR1, BAG2, BNIP3, C1QBP, CA2, CCT2, CD36, CDC20, CDC25A, CDC45, CDC6, COMP, CSE1L, CTPS1, CYCS, CYP1B1, DTL,
ENO1, EXOSC8, FABP5, FADS1, FASN, FEN1, G0S2, GINS2, GPD1L, GPI, GREM1, GSTA1, GSTM3, GYG1, H4C3, HIGD1A, HILPDA, HOXC10, ICMT, IGFBP5, IGLL1, IL1R2, KRT19, MALL, MCM10,
MCM2, MCM3, MFAP5, MGP, MMP12, MRPL42, MRTO4, MSMO1, MYBL1, MYBL2, NME1, NOLC1, ODC1, ORC6, P2RX5, PCDH9, PCOLCE2, PCSK1N, PENK, PGK1, PLN, PLOD2, PNP, POSTN, PPP1R1A,
PPP1R3C, PROM1, QRSL1, RAN, RANBP1, RFC2, RFC3, RRM2, RTN1, SCD, SERPINA1, SFN, SKP2, SNAP25, SPINK1, SRM, SRPRB, STRA13, TCL1A, TFDP1, TFRC, TIPIN, TLCD3A, TPM1, TRIP13,
TSR1, TUBG1, TYMS, U2AF1, UNG, USP14, VRK1

Gene set: LJP006 BT20 24H-AZD-8055-0.37
